nifurtimox
Homo sapiens, DSigDB

Evidence: expression signature from Connectivity Map microarrays

Down in HL60 cells (1):
- ENO1 (enolase 1)
